Gene list: 4d acetaminophen
Species: Rattus norvegicus
Database: Enrichr library TG GATES 2020
Set type: genes differentially expressed in rat or human cells and tissues after a compound
Resource: https://toxico.nibiohn.go.jp/english/

Genes (210):
Abcc3, Abcc4, Abcg8, Abhd2, Acaca, Acsm2, Adh1c, Adora2b, Adra2b, Afg2a, Akap8l, Akr1d1, Akr7a3, Alas2, Albfm1, Aldh1a1, Apobec1, Arfrp1, Arl4d, Asb5, Atp2b2, Atp5if1, Bmf, Bmp4, Bpgm,
C1h11orf24, C1h19orf12, C1rl, Ca2, Ca3, Ccdc28a, Ccne2, Cd276, Cdc25b, Cdc42ep3, Cdca7, Cdkn2c, Cela1, Chka, Cimap1b, Cldn25, Cmya5, Coq10b, Coro1a, Cpsf6, Crem, Cryl1, Csrp1, Ctdspl, Cxcl1,
Cxcl10, Cyfip2, Cyp1a1, Cyp1a2, Cyp2t1, Dll1, Dtl, Dusp6, Edem1, Eeig2, Efna5, Epha4, Ephx1, Fbxo30, Fcna, Fkbp5, Frzb, Fzd4, Gbp2, Gdf11, Gpnmb, Gskip, Gsr, Gsta3, Gsta4,
Gstm4, Gstp1, Gstt1, Gstt3, Gulo, H6pd, Hacl1, Hao2, Hbb-b1, Herpud1, Hnrnpa2b1, Hpgd, Htatip2, Hykk, Icoslg, Ier5, Ifitm3, Igf2bp3, Igfals, Igfbp3, Igfbp4, Inhba, Irf1, Isyna1, Itga7,
Klf3, Klrg1, Lin7a, Lipc, LOC102550606, LOC102554026, LOC684841, Lrp5, Ltbp4, Mcpt1, Me1, Mgst2, Mlec, Mmp2, Mms22l, Msi2, Mup4l1, Nap1l1, Nat8, Nectin2, Neu2, Nfil3, Cbfb, Nqo1, Nrep,
Nt5e, Osgin1, Palmd, Pck2, Pcp4l1, Pcsk6, Pcyox1, Pdgfrb, Pdk4, Pdp2, Phf6, Phlda3, Plk4, Plscr1, Polg2, Rpa2, Ppp2r5e, Prkaca, Prmt2ip, Proser2, Prr12, Psat1, Psma7, Ptgr1, Pth1r,
Ptprf, Pxdn, Rdh5, Reep6, Reln, Retreg1, Rnd3, Rnf144b, Rnls, Rpa1, Rrp7a, Rsad2, RT1-S3, Serpinb1a, Serpine2, Slbp, Slc13a3, Slc13a4, Slc15a3, Slc17a3, Slc25a15, Slc2a5, Slc39a4, Ca1, Slc46a1,
Slc66a3, Slc6a6, Slc6a9, Slco1a6, Smad7, Smagp, Socs2, Sox4, Sox7, Sparc, St3gal1, Stac3, Stard13, Sult1c2a, Tceal9, Tfrc, Thumpd1, Tm7sf2, Tmed3, Tmem163, Tmem97, Tp53inp1, Tp53inp2, Trim25, Ucp2,
Ugdh, Ugt2b1, Ugt2b34l1, Ugt2b7, Vbp1, Zdhhc2, Zeb2, Zfp68, Zfpm1, Zmiz2
